# WAY-629

Organism: Homo sapiens
Source: Enrichr library LINCS L1000 Chem Pert Consensus Sigs
Set type: genes differentially expressed after treatment with a drug or compound
Resource: https://maayanlab.cloud/sigcom-lincs/#/Download

Up-regulated or higher (248):
ABCC4, NES, DACH1, ZBTB20, HMGCS2, RNF5, CHST12, SEMA5A, ANK2, PLPP3, CRISP3, POGLUT2, PTTG1, TPPP3, VCAM1, EIF2AK1, GREM1, LAPTM4B, ERGIC2, RNF167, BPHL, ADH1B, NUSAP1, DSP, CHD7,
HPCAL1, ENPEP, PLK1, VPS28, FRZB, ADD1, C1R, GATA3, COA1, PAPSS2, NFASC, SRGN, MYLK, HADH, LUM, TSPYL5, CHCHD7, PTN, EPS8, SDC4, EMC2, RHOBTB3, NDNF, OLFM1, ZBED5,
FMO2, DCN, CES3, NUDCD3, CA8, DIAPH2, MARCKS, TYRP1, PCK1, OXTR, BLM, HMMR, ISOC1, MGP, JARID2, PAMR1, BAG6, AKAP12, TBX2, TMX4, CDH6, PTCH1, ADGRG2, CEACAM1, CHODL,
NQO2, PCOLCE2, DCT, SLC14A1, TAPBP, UBE2S, FGF14, NELFE, SCGB2A2, LAMA4, ALDH1A2, CHL1, ANKRD46, AZGP1, SERPINA5, GPATCH8, TRIM13, PMEL, CENPU, MPPED2, COL3A1, GMNN, SPARC, FTO, FNBP1,
MCOLN1, BEX3, ADGRF5, ID4, MAF, IGFBP4, PCDH9, SLIT2, RET, RANBP9, TNFRSF11B, CXCL14, SCGB1D2, TIAM1, CIT, XYLT1, TEX10, MET, LHFPL6, LPL, CXCL12, COG2, NMNAT2, ENPP4, L1CAM,
YWHAZ, BBOX1, PRKAB1, CLDN8, TDRD3, ADIRF, CSTF2T, TCEAL9, EHD3, YWHAQ, COQ3, FZD7, GFRA1, EGR3, CTSO, KMO, TUBB2B, P3H2, MSMO1, TIMP3, TTK, TRPS1, ITM2A, DHTKD1, TFPI,
ELF5, CD81, CR2, HMGN3, IDH2, DLD, TNC, TAC1, RUNX1T1, ADD3, DLC1, PTPN13, SOX11, SALL2, NEBL, GSTA4, STK10, RALGPS2, ELOVL4, PIMREG, RETREG3, PRKD3, SCN3A, PAEP, SLC27A6,
FSTL1, LYPD1, PTGER4, COL14A1, KIT, KLHDC10, ZC2HC1A, CCNB2, LRBA, FBXO11, TIMP4, SSPN, NCAM1, TSPAN12, KIF20A, MNAT1, CD59, ASCL1, EGF, UCP2, CST1, CRABP2, DECR1, MYBL1, CDH19,
SIX1, LXN, JCHAIN, PDZK1, ADAMTS5, DNAJC12, GPM6B, IMPA1, CCL4, CLEC3B, QPRT, GEM, SCG3, DNAJB6, E2F2, RGS1, DPYSL3, MNS1, EMP2, IGFBP5, NCALD, PRDX2, TOX, CHAC1, TUBB2A,
SERPINE2, TUBA1A, RND3, G0S2, ARMCX6, LTBP1, PRC1, HPGD, GNG11, ECI2, SIX2, COL4A3, CREM, KRT15, ARHGAP19, IGF1, CRTAC1, SEMA3A, TMEM255A, PER3, PKIA, MAGED2, LAGE3

Down-regulated or lower (245):
ABHD3, ACKR3, ACTN1, ADAM10, ADAP1, ADM, AGPS, AHSG, AK4, AKR1B10, AKR1C3, ALDH1A1, ANKRD12, APOB, APOL1, ARAP2, ARPP19, ATP2B1, ATP5F1E, B4GALT1, BIK, BLNK, CAMK2N1, CASP10, CASP2,
CCL20, CCL8, CCND2, CD163, CD9, CDKN1A, CEBPB, CHIC2, CHORDC1, CLDN1, CLTB, COBLL1, COL4A5, COL5A2, COPS7A, CPE, CSGALNACT1, CST3, CTSB, CTSH, CTSS, CTSZ, CXCL11, CYBB, CYBRD1,
CYP27B1, DDIT4, DEPP1, DNTT, DTX4, DUSP3, EFR3A, EGLN1, EIF2S3, EIF5A, ENC1, ENO2, ENPP1, EPB41L4B, ETHE1, F2RL1, F3, F5, FBXL14, FCER1G, FCGRT, FGFR2, FHL2, FKBP5, FN1,
FNDC3B, FOSL2, FXYD3, GABARAPL1, GADD45A, GADD45B, GALNT12, GASK1B, GCA, GFPT1, GJA1, GLRX, GLUD2, GLUL, GNAS, GPRC5A, GPX1, GPX2, GSDME, GSN, GSR, GSTM3, GSTP1, GTF2I, HAT1,
HDAC9, HEXB, HIPK3, HK2, HMOX1, HSD17B11, HSPA6, ID1, IFI30, IFRD2, IL32, ISG20, ITGA6, ITGB4, JAG1, JUNB, KLF3, KLHL21, KLK10, KRT8, LCP1, LGALS3BP, LILRA2, LIMK2, LSM5,
LYZ, MAOA, MAP3K1, MAST2, MCL1, MERTK, MFAP5, MICAL2, MICALL1, MINK1, MMP7, MN1, MNDA, MRPS16, MSX1, MT1E, MT1F, MT1G, MT1H, MT1HL1, MT1M, MT1X, MT2A, MTUS1, MYC,
MYO5C, MYRF, MZT2A, NCF2, NDRG1, NFAT5, NFKBIA, NTS, NUPR1, NUTF2, OGT, OSBPL10, PAK1, PAWR, PCK2, PCP4, PEG3, PIEZO1, PLAC8, PLAUR, PLEKHB1, PLOD2, PLTP, PPP2CB, PPP4R3A,
PRNP, PTP4A1, PTPRE, RAB25, RAB4A, RAP1GAP2, RGS4, RHOB, RIN2, RPRD1A, RPS6KA4, RYR1, S100A8, SAMD4A, SAP30, SAT1, SCARB2, SCG5, SECTM1, SEMA4A, SERPINA1, SERPINH1, SIK1, SIRPA, SLC16A1,
SLC2A3, SLC31A2, SLC39A14, SLC39A4, SLC7A6, SLC7A8, SLCO4A1, SOCS1, SPIN1, SPINT2, SPOP, SPTBN1, SRC, SSB, SST, ST14, STEAP1, STT3A, STX3, SULT1A1, TBL1XR1, TESC, TFF2, TGIF1, TIMP2,
TMBIM1, TMOD3, TMPRSS4, TNFRSF1A, TOMM22, TPM2, TSPAN14, TXNIP, UBE2G1, UQCRH, VASP, VNN1, VSNL1, WDR7, WSB2, YAP1, YWHAH, ZC3H12A, ZFP36, ZFP36L2
